CPC006 A375 6H-azd8055-10.0
Homo sapiens, Enrichr library LINCS L1000 Chem Pert

Set type: genes differentially expressed after treatment with a drug or compound
Resource: https://clue.io/

Up-regulated or higher (14):
CBLL1, AGK, DTX2, IFNW1, RHOV, SHB, ATP2C1, CAV2, H2BC8, ABAT, GPR137, KIAA0753, FAM13B, HK1

Down-regulated or lower (33):
- CD81 (CD81 molecule)
- ADISSP (adipose secreted signaling protein)
- DRAM1 (DNA damage regulated autophagy modulator 1)
- FRS3 (fibroblast growth factor receptor substrate 3)
- ANXA11 (annexin A11)
- BCAT1 (branched chain amino acid transaminase 1)
- GINS3 (GINS complex subunit 3)
- ALDOA (aldolase, fructose-bisphosphate A)
- CLEC1B (C-type lectin domain family 1 member B)
- ADRA1A (adrenoceptor alpha 1A)
- CCNL2 (cyclin L2)
- IGHM (immunoglobulin heavy constant mu)
- EED (embryonic ectoderm development)
- CPA2 (carboxypeptidase A2)
- CA12 (carbonic anhydrase 12)
- GAPDH (glyceraldehyde-3-phosphate dehydrogenase)
- HSPH1 (heat shock protein family H (Hsp110) member 1)
- MELK (maternal embryonic leucine zipper kinase)
- ANKRD12 (ankyrin repeat domain 12)
- IGF2R (insulin like growth factor 2 receptor)
- TMEM109 (transmembrane protein 109)
- ABHD2 (abhydrolase domain containing 2, acylglycerol lipase)
- EP300 (EP300 lysine acetyltransferase)
- COX7C (cytochrome c oxidase subunit 7C)
- BABAM2 (BRISC and BRCA1 A complex member 2)
- CANT1 (calcium activated nucleotidase 1)
- DYNLL1 (dynein light chain LC8-type 1)
- CLN3 (CLN3 lysosomal/endosomal transmembrane protein, battenin)
- ALDOB (aldolase, fructose-bisphosphate B)
- CPA1 (carboxypeptidase A1)
- AOX1 (aldehyde oxidase 1)
- EXOSC5 (exosome component 5)
- CASKIN2 (CASK interacting protein 2)
